# MCF7 AC480 100NM 24H

Organism: Homo sapiens
Source: Enrichr library Sciplex Drug Perturbation Signatures 2025
Set type: genes differentially expressed after treatment with a drug or compound
Resource: https://jaspar.elixir.no/

Up-regulated or higher (500):
TPT1, SFXN2, NEBL, UBE4B, HOOK2, TBC1D5, ECHS1, LARGE1, MAPK10, EEF1A1, RPL13A, KAT6B, BCL11B, RPL34, LIMA1, CPNE3, USP25, TENM3, FNBP4, RGS6, KATNIP, IMMP2L, EPC2, NHP2, FLNB,
DMXL1, TBC1D22A, BRWD1, SLC38A10, GSTM3, ATXN1, TFAP2C, LUC7L3, RABEP1, ASTN2, CNKSR3, ITGB5, PARD6B, NR2F2, EHD1, CHRNB4, EPHA6, DHX29, GAB2, NBPF15, SECISBP2, RPRD2, FTH1, PIK3R1, FREM2,
RPS8, EVL, LRBA, MIA3, SLC25A24, KLHL8, THADA, PARD3B, AMZ1, GCC2, DHX40, RTF2, TOP6BL, STC2, SOS1, GET3, DNAH14, FAU, TNRC6A, NMNAT1, BLTP1, ADCY1, POLG2, IGFBP5, CTBP2,
JAK1, SFXN1, GNB1, NEMF, ATP6AP2, SLC26A2, POGZ, RAB31, RPS6KA5, CDK19, RBM6, ARID2, RPS27, HSPB1, H3-3B, NHERF1, ARHGAP24, MCL1, SVIL, NCAM2, CALCR, TMED10, RPS15, CCNI, PRR12,
TMC4, GFRA1, MYOF, RILPL1, MIGA1, DCDC2, SCAF11, UBE2B, MAN1A1, NOS1AP, LATS2, CSTPP1, UBE2G2, RAB5A, MCC, MACROD2, ERC2, EEIG1, RANBP9, FAM199X, ARSG, BCL2, SHTN1, HMGB2, ATXN3,
CYB561, ATP6V1G1, IER3, NIPSNAP1, EEF2, ECPAS, ADIPOR2, KMT5B, UBE2J2, MIDN, EIF4B, NCOR1, SEMA3C, SLC38A1, GSE1, COG6, DCAF4, ZBTB7A, XPC, IQANK1, ARF1, RPS24, CELF1, TOP2B, VAV3,
WWOX, YWHAE, GATA3, OASL, KRIT1, PRPF40A, TXNDC12, PPP2R5E, ZNF346, CASZ1, KDELR1, ARRDC1, NKAIN1, RPL15, PKN2, RPS29, PTPRG, ZMYND11, S100A10, ARRDC3, VPS13B, NBEAL1, SASH1, WIPF1, HSPA9,
MYO6, MYL12B, PEX11A, DSPP, INO80D, CELSR1, NDUFA1, MED13, ROBO1, RHOBTB3, EFCAB14, ZNF627, NEDD9, RPS20, RPL12, MXD4, RPL23, CSNK1A1, USP43, SUMO2, ADARB1, LOC102724023, FAM120A, TMCC1, PATJ,
HELZ, FRMD5, SGCG, GATAD1, TMSB10, RPL5, SERF2, RAB14, PRKAR1B, ROCK2, GOLPH3, RPS3, PDS5B, RALGAPA2, VAV2, GREB1, CLIC4, PRRC1, RPLP0, LMBR1, RPL29, KANSL1, AUTS2, TCF25, RSRP1,
DSTN, NUDT3, MMP16, MCCC1, ITPRID2, ELP2, WWC1, DOCK5, TBC1D9, TPD52L1, SEL1L, PSMB7, RIN2, NBPF1, NSMCE2, QRICH1, KIAA1191, RXRA, UBE2Z, RB1CC1, PIGM, RHBDD1, PLXDC2, BCOR, CACNG4,
PREX1, PLCB4, PREPL, NECAB1, ELOF1, TRIM33, SH3BP5, LDB2, AHNAK, BRD4, IRF2BPL, AOPEP, SLC2A11, PTPN14, PDCD11, SLC24A3, MYO1E, TMEM120B, ZNF217, MYO15B, CMBL, PABPC1, RPS23, SLC7A2, NRAS,
NIPBL, SLC25A13, DCLK1, TXNIP, ACSL3, TCEAL4, BMPR2, ADI1, HUWE1, ZNF609, CDK17, THOC2, TJP1, CCDC85C, ELF2, DAND5, ZC3H13, RPL28, MAP3K2, VPS53, CUTA, KDM4A, MALRD1, NPRL3, ANKRD27,
NRG3, BCAS3, FHIP1A, CDK11B, XKR6, LARP4, NCOA2, ADAMTS19, BRD3, COMMD10, ZNF280D, FZR1, YWHAB, SIL1, HADHA, MRPS18B, NXNL2, HMCN1, TRIQK, CTNND2, MYL6, RDX, ATMIN, PSMD6, CSDE1,
ELAPOR1, ABHD17B, USP8, RNF10, SYNJ1, EID1, GPC6, KDM5B, LIN7A, SUPT6H, CUL4B, NIN, AKAP13, CSNK1D, TRIM66, CAPNS1, ZC3H7A, EPB41L1, RAB7A, PLIN3, LARP4B, LARP1, CCDC148, ANO10, MDH1,
NR3C1, OPHN1, H2BC5, ARHGAP10, BCAS1, PKNOX1, CDC42BPA, GNB2, TMEM64, SLC39A6, LAPTM4A, SUSD6, MLPH, PITPNC1, OSBPL9, KDM4B, DHX36, PSMF1, HIVEP3, TMTC3, TBC1D2B, PHF3, HNRNPU, MRPL13, RAB3D,
WDR11, NBEA, MGAT4A, TRA2A, STARD13, AGO4, SHANK2, ITPR2, SETX, QKI, CLIC3, TDG, PTMA, SEC31A, NIBAN2, CLDN3, UPF3B, H2BC8, OSTF1, MGA, MAST4, PSME1, SH3YL1, CNST, SACK1B,
CCL5, RPS18, ATRNL1, SLC25A36, PARP4, HACD2, LRP1B, SNRPA1, CTNNA3, AKAP11, INTS13, PRKG1, COL12A1, HS6ST3, DSCAM, SULF2, RSL24D1, KLHDC10, AKAP9, ATP9A, OXR1, PCSK6, VGLL4, SPPL2A, MAN2A1,
SAMD12, DCAF7, SOS2, REST, ITGA3, PSEN1, FBXW11, SNRPB2, XIAP, ZNF703, PCM1, GRB2, DYNLL2, SH3D19, RPS2, OS9, NPEPPS, SLC2A1, UBE2E2, GSK3B, PAPOLA, HBP1, ERBB3, OSBPL8, ARSD,
VPS13C, MAVS, BLVRB, CCSER1, SGMS1, ANKRD50, CXXC5, TMBIM6, ABCA5, STAG2, MREG, OGDH, NRIP1, TSC1, FHIT, TTC3, BICRAL, PPP1R13B, COBL, CBR4, RANBP10, RPL18, EHBP1, GOLGB1, SKIL,
SYNJ2BP, UBE2H, MUC1, EXOC6B, ZFP64, TAOK3, CCDC88C, ATF7IP, ARFGEF3, ERC1, RPL3, BASP1, CSPP1, SLC9A2, MTSS1, RPL36A, SRGAP1, ABHD2, STYXL1, ST3GAL1, SCUBE2, HLA-E, RABGAP1L, CREBRF, H2AC6

Down-regulated or lower (498):
SULT2B1, PDIA6, IGSF3, LGALS3BP, RPN1, TUBD1, PRKCA, UBR5, EIF2AK3, GCN1, FAM168A, CCND1, NHS, TRAF3, ITCH, KMT2C, GNPDA1, ACBD6, KDM7A, MICAL3, NUP188, SIDT1, RPS14, PI4KA, ETF1,
UBAP2, LRPPRC, PRR11, LONRF2, DNA2, MACROD1, RPRD1B, TNPO2, PKM, DTNA, TMX1, NR6A1, SYTL2, NSD2, HIPK2, LIN52, TTC7A, CRYBG1, CDK13, SERPINA3, UGGT2, LY6E, TFRC, TNFRSF12A, TEAD1,
PTK2, TEX14, MACC1, RRP36, DOCK9, COX8A, AGAP1, RPLP1, MCM6, USP6NL, NFATC2, STAT1, CAMK1D, XRCC5, ITGB1, LIN54, RACGAP1, TIMP1, HEATR1, GNA12, CAPN8, UBE2K, HDGF, MAP4K3, XPO5,
PSMD2, HDGFL3, RPL31, TRIM37, STARD10, TNFAIP8, GATAD2B, LETMD1, NUP210L, FAF1, RNF149, SMYD3, PARP6, SND1, INSIG1, BRCA2, DERL1, FANCD2, BUB1B, NCOA3, GNAS, NRP1, SLC1A5, PRKCSH, FANCC,
BIRC6, RPS27A, FUS, SPTSSB, HDAC4, PMEPA1, TRIM28, CSE1L, RMND1, LDLRAD3, PPHLN1, CSNK1G3, EZR, HERC4, GNAQ, HSP90AB1, PEAK1, CTSD, RBM15, DHCR7, KIAA1217, TANC2, TBL1XR1, PARD3, PSMC3,
PHB1, DIAPH1, UBE2G1, KIDINS220, NFE2L1, MCM8, CANX, ATP1B1, TTF2, STIL, CAMK2G, GTF2IRD1, ANLN, TASP1, CENPP, B4GALT1, POU2F1, NARS2, DTNB, FBXO11, BCL2L1, RPLP2, ATAD2, RFWD3, DENND1A,
DNAJC22, RCOR1, RERE, DAD1, DICER1, MCM3AP, PRRC2C, ENO1, BCAS4, ENAH, TOP1, APP, SENP5, PLCB1, FOXK2, PLOD3, TRAPPC9, VPS13D, ZFAND3, TAF4, SLCO3A1, AP1G1, PTGES2, ZNF106, BRI3BP,
ARID4B, SFPQ, COBLL1, SFTPA2, GSPT1, BICDL1, PPA2, CD81, NF2, RHBDD2, CHD9, NECTIN2, MAZ, MKI67, NCAPD2, UBE2D2, SLC6A4, KPNA2, ATP13A3, IARS1, SPTBN1, TLK1, UGDH, TRIO, MBNL1,
ERRFI1, PITPNB, BRIP1, IPO9, STOX2, CASK, SDK1, NPLOC4, CCNF, NUP210, FLNA, MRTFA, ARHGAP12, SCLT1, ARHGAP5, MTG2, KIF11, PTGES3, XPOT, JMJD1C, ATP2B1, RNF168, RNF24, RAB21, ABL2,
PPM1E, MACF1, PPDPF, SEPTIN9, RTN4, TUBB, SMIM14, ATP6V0E1, KANK2, ABCA12, SMURF2, RAP1B, PSMD12, STAT3, MLLT3, ZWILCH, MTHFD1L, TUBA1B, ITGAV, PBX3, PAICS, RGS3, GNGT1, GTF2H3, PPP6R3,
TET3, JARID2, JUP, RANBP17, SLAIN2, GPHN, APBB2, NDUFAF6, MYCBP2, NFAT5, NALF1, GLYR1, RABGAP1, SPRED2, NDUFS1, HSP90AA1, PHTF1, DNMBP, PSMB5, TNPO3, PFN1, STX12, TPD52L2, HS3ST3A1, N4BP1,
DNM2, ATXN2, RAD51B, STAU1, EPHA4, AREG, MGAT5, PICALM, PCBD2, SLC27A4, MED12L, SNRPB, BRCA1, CBL, SMAD3, NUDC, SFMBT2, ESYT1, NUP98, LCOR, TFF1, POLA2, ADGRV1, MAP3K20, RSRC1,
DLG1, STK39, SACK1H, BMP7, EIF4G1, HNRNPUL1, DHX15, GTF3C2, PPP2R1A, THBS1, AK1, ARID1A, IFI27, MCMBP, CCAR1, SET, KMT2A, HNRNPF, HNRNPR, FOXO1, MGP, KRT80, SAP30BP, MYO10, MMS22L,
SYNE2, KBTBD2, EMP2, KDM3A, UBN2, SKA2, MSI2, NUP107, EZH2, CLN6, INTS2, CDK5RAP2, VEZT, RBM4, TAX1BP1, TRA2B, GTF3C5, MED27, KANTR, RNGTT, TIAM1, TMEM150C, ATP2A2, RPS19, ANXA2,
OLA1, WDR1, AGR2, MROH1, GPD2, FNDC3A, LSG1, FRYL, RNASE3, PI4KB, ATP8A2, PFDN4, RPS5, SSH2, FERMT2, MINK1, APPBP2, IGF1R, BAZ1B, COX6C, MAP3K1, MBD5, ARID1B, LIMD1, SLC39A11,
DROSHA, GPR107, FDPS, PPIB, CARMIL1, PSMD1, DST, FMN1, RTN3, KYNU, ACACA, NHSL1, CLTC, TUG1, TPR, IFI6, GINS1, NUMB, FANCI, VKORC1L1, NAA50, ZNF367, CST3, PPP4R3A, IREB2,
USP32, DDAH1, MAP4K5, ATXN7, COP1, PCDH7, NOP58, KRT18, PPM1D, MLLT10, IGSF1, LCORL, VPS45, MDM2, SRPK2, NVL, RPL10A, FGD4, VMP1, TLK2, NSD1, CENPB, YWHAG, RC3H2, SCD,
PITPNA, P4HB, ASF1B, UBE2R2, RHEB, SPATS2, CMC2, WAPL, ERBB4, MSL2, JPT1, KAT6A, CLDN7, MAGT1, NDUFAF2, VDAC2, SNX1, NUP205, FNDC3B, PDXK, MARCHF6, AHCYL2, ZSWIM6, KTN1, SLC25A21,
DDX6, ADRM1, TMEM178B, EPB41, ACTN1, NFX1, PCBP2, INPP4B, PTRH2, CUX1, BAZ1A, ECE1, UGGT1, DBF4, BTBD7, NLK, USP34, CNNM2, PTPRE, FANCA, UNK, MIS18BP1, TSEN2, NT5C2, ABCA2,
SF1, RPS6KB1, RASSF8, PRKDC, NCAPG2, ESRP1, ACOX1, POLK, POLE2, YAP1, ISG15, TPM4, ZNF804B, TUBB4B, MTDH, PLXNA3, MAP3K5, TRPS1, ANKS1B, GOLM2, HELLS, PUM1, MAGI3
